Set: BRD-K59488055_-666_A375_6.0_h_10.0_um
Species: Homo sapiens
Database: Harmonizome dataset LINCS L1000 CMAP Signatures of Differentially Expressed Genes for Small Molecules
Set type: small molecule perturbation
Association: gene-small molecule associations by differential expression of gene following small molecule perturbation
Measurement: gene expression by L1000 assay

Increased expression (17):
- 1060P11.3
- ADH1B (alcohol dehydrogenase 1B (class I), beta polypeptide)
- ALDOB (aldolase, fructose-bisphosphate B)
- CBLB (Cbl proto-oncogene B)
- DHCR7 (7-dehydrocholesterol reductase)
- GPNMB (glycoprotein nmb)
- GPX3 (glutathione peroxidase 3)
- HLA-DQA1 (major histocompatibility complex, class II, DQ alpha 1)
- HMGCS1 (3-hydroxy-3-methylglutaryl-CoA synthase 1)
- IDH1 (isocitrate dehydrogenase (NADP(+)) 1)
- INSIG1 (insulin induced gene 1)
- IRF6 (interferon regulatory factor 6)
- PCK1 (phosphoenolpyruvate carboxykinase 1)
- PLPP3 (phospholipid phosphatase 3)
- PRSS8 (serine protease 8)
- STC1 (stanniocalcin 1)
- VEGFA (vascular endothelial growth factor A)

Decreased expression (3):
DAPK1 IGF1R TXNDC9
